GSK 650394
Homo sapiens, Harmonizome dataset DeepCoverMOA Drug Mechanisms of Action

Link: https://pubchem.ncbi.nlm.nih.gov/compound/25022668
Set type: drug perturbation
Association: gene-small molecule associations by differential expression of gene following small molecule perturbation
Measurement: protein expression by mass spectrometry

High expression (99):
PKLR, ITGA1, TROAP, CKAP2, CCNB1, HMMR, CEMIP, KLK7, SMTN, TACSTD2, CKAP2L, CDCA3, SACK1D, SASH1, AURKA, GTSE1, ANLN, INCENP, TDG, TACC3, EPN3, TOP2A, PLK1, KIF20A, NFU1,
PRR11, CCDC158, NUSAP1, CDC25B, CCND1, VAV1, TP53, AP5S1, TM7SF3, PRC1, UBE2C, KIF2C, RPL11, SGO1, CDKN1A, GAS2L3, ORC1, RAN, SMOX, SCD, AURKB, KPNA2, ZFYVE28, TINAGL1, RNF145,
CCND3, TPX2, SNTB1, IFRD1, ASIC1, TNFRSF6B, CKM, DEPTOR, CDCA8, NDFIP1, DLGAP5, DTX3L, FARP2, VCAN, SCNN1A, LETMD1, TTYH2, FAM219B, CCNB2, TSPAN3, LPIN1, BIRC5, UBE2S, PON3, SHCBP1,
KIF23, GCAT, PACS2, PPL, ADAM19, FTH1, WIPI1, EVPL, BUB1B, SASS6, CDC20, RACGAP1, PCSK9, CYP1A1, DZIP3, CLDN3, NR4A2, SLC1A1, ASPM, DNAL4, PAFAH1B2, MKNK2, ESPL1, KMT5A

Low expression (100):
- H1-3 (H1.3 linker histone, cluster member)
- ATAD2 (ATPase family AAA domain containing 2)
- H1-0 (H1.0 linker histone)
- AZGP1 (alpha-2-glycoprotein 1, zinc-binding)
- H1-2 (H1.2 linker histone, cluster member)
- ZNF711 (ZFX family zinc finger ZNF711)
- ATAD2B (ATPase family AAA domain containing 2B)
- SH2B3 (SH2B adaptor protein 3)
- MSX2 (msh homeobox 2)
- H1-10 (H1.10 linker histone)
- PER2 (period circadian regulator 2)
- TIGD1 (tigger transposable element derived 1)
- PDE4B (phosphodiesterase 4B)
- RHOBTB3 (Rho related BTB domain containing 3)
- ESCO2 (establishment of sister chromatid cohesion N-acetyltransferase 2)
- ZNF580 (zinc finger protein 580)
- WEE1 (WEE1 G2 checkpoint kinase)
- FBXO5 (F-box protein 5)
- FGB (fibrinogen beta chain)
- ZFP62 (ZFP62 zinc finger protein)
- FAM111B (FAM111 trypsin like peptidase B)
- VEZF1 (vascular endothelial zinc finger 1)
- SLBP (stem-loop histone mRNA binding protein)
- JUN (Jun proto-oncogene, AP-1 transcription factor subunit)
- ZNF296 (zinc finger protein 296)
- TNXB (tenascin XB)
- F3 (coagulation factor III, tissue factor)
- CYP24A1 (cytochrome P450 family 24 subfamily A member 1)
- CCDC170 (coiled-coil domain containing 170)
- MAGEF1 (MAGE family member F1)
- RPGR (retinitis pigmentosa GTPase regulator)
- BBS10 (Bardet-Biedl syndrome 10)
- SCN11A (sodium voltage-gated channel alpha subunit 11)
- TRHDE (thyrotropin releasing hormone degrading enzyme)
- VSIR (V-set immunoregulatory receptor)
- TFAP2C (transcription factor AP-2 gamma)
- HELLS (helicase, lymphoid specific)
- SAXO6 (stabilizer of axonemal microtubules 6)
- SUV39H1 (SUV39H1 histone lysine methyltransferase)
- HOXA10 (homeobox A10)
- CCN1 (cellular communication network factor 1)
- TRMO (tRNA methyltransferase O)
- ID1 (inhibitor of DNA binding 1)
- MCTS2 (MCTS family member 2)
- SP2 (Sp2 transcription factor)
- ZNF205 (zinc finger protein 205)
- PCGF1 (polycomb group ring finger 1)
- H2AC25 (H2A clustered histone 25)
- ERC2 (ELKS/RAB6-interacting/CAST family member 2)
- RAD51AP1 (RAD51 associated protein 1)
- ADIPOR1 (adiponectin receptor 1)
- BLOC1S4 (biogenesis of lysosomal organelles complex 1 subunit 4)
- SERINC3 (serine incorporator 3)
- PLIN2 (perilipin 2)
- H1-4 (H1.4 linker histone, cluster member)
- WDR76 (WD repeat domain 76)
- H2BC18 (H2B clustered histone 18)
- PIWIL2 (piwi like RNA-mediated gene silencing 2)
- HGFAC (HGF activator)
- IQCJ-SCHIP1 (IQCJ-SCHIP1 readthrough)
- C5orf24 (chromosome 5 open reading frame 24)
- ZNF33A (zinc finger protein 33A)
- SLC2A3 (solute carrier family 2 member 3)
- DAAM1 (dishevelled associated activator of morphogenesis 1)
- NR2C1 (nuclear receptor subfamily 2 group C member 1)
- TMEM64 (transmembrane protein 64)
- ZNF217 (zinc finger protein 217)
- UQCC6 (ubiquinol-cytochrome c reductase complex assembly factor 6)
- UHRF1 (ubiquitin like with PHD and ring finger domains 1)
- INTU (inturned planar cell polarity protein)
- CEBPB (CCAAT enhancer binding protein beta)
- MPV17 (mitochondrial inner membrane protein MPV17)
- PITX1 (paired like homeodomain 1)
- SPIN4 (spindlin family member 4)
- PHF20L1 (PHD finger protein 20 like 1)
- CENPU (centromere protein U)
- JADE1 (jade family PHD finger 1)
- JRK (Jrk helix-turn-helix protein)
- RNF168 (ring finger protein 168)
- ELF4 (E74 like ETS transcription factor 4)
- KDM8 (lysine demethylase 8 (putative))
- SUSD2 (sushi domain containing 2)
- SVBP (small vasohibin binding protein)
- KLF3 (KLF transcription factor 3)
- ELF2 (E74 like ETS transcription factor 2)
- TNFRSF12A (TNF receptor superfamily member 12A)
- ZC3H10 (zinc finger CCCH-type containing 10)
- SAMTOR (S-adenosylmethionine sensor upstream of mTORC1)
- E2F7 (E2F transcription factor 7)
- RAB40C (RAB40C, member RAS oncogene family)
- ZNF8 (zinc finger protein 8)
- TCF7L2 (transcription factor 7 like 2)
- KSR2 (kinase suppressor of ras 2)
- MAFK (MAF bZIP transcription factor K)
- ETS1 (ETS proto-oncogene 1, transcription factor)
- EPM2AIP1 (EPM2A interacting protein 1)
- KIF21B (kinesin family member 21B)
- DCLRE1A (DNA cross-link repair 1A)
- LRRC58 (leucine rich repeat containing 58)
- INHBA (inhibin subunit beta A)
